Gene set: BRD-K32444429
Species: Homo sapiens
Database: Harmonizome dataset LINCS L1000 CMAP Chemical Perturbation Consensus Signatures
Set type: small molecule perturbation
Association: gene-small molecule associations by differential expression of gene following small molecule perturbation
Measurement: gene expression by L1000 assay

Increased expression (318):
LRRC20, NEUROG3, TREX2, FGF3, SOX18, SLC6A4, HAUS7, LFNG, SNAPC2, RHOC, LRRC3, GRK1, ERVMER34-1, CINP, PSPN, SHH, ETS1, LHX5, MAPK4, ITPKA, ADGRB2, ICAM5, PITX3, ZSCAN2, AANAT,
NPPC, PON2, EDN1, HIC1, EMD, PPP1R37, PRSS50, EIF4A1, PCDHA10, PWP1, MSLN, WNT7A, PDLIM2, SNN, BAIAP2, HTR4, CLDN11, PRLH, NCS1, GJA5, HTR1A, BCL7C, STMN3, NECAB3, S1PR4,
FSCN2, RLN1, OR3A2, CAMK4, GSC2, LSR, HMOX2, SHANK1, TYMP, NAA10, SIVA1, MAP2, FBXL8, CLUL1, TRPM8, JPT1, R3HDM4, RCC1, CACNA1E, HOXD9, PIWIL2, MRPL24, KCNF1, RAB40AL, TEX264,
NEUROG2, DKK4, FGF20, HILPDA, S100G, SLC39A1, FEZ1, ABHD8, ABCD1, PRDM8, NPBWR2, FKBP8, ADRB1, MRPL41, MRPS11, ARHGAP4, MVK, GGCT, CENPX, EMX1, ZMAT5, RRP7A, POLM, MLLT1, SNRPB,
GCM1, GJA3, BRME1, GRIN2D, FJX1, TBX1, TNFRSF12A, POU3F3, ARF5, KCTD17, SH2D3A, ASB4, LY6E, GUCY1B2, S1PR5, SOX21, GAS2L1, SCRT1, DUSP21, CHRNE, NBEAL2, OMP, MAPK11, MOSPD3, ATXN7L1,
FGF18, WWC1, ZNF771, ADGRB1, EEF1AKMT2, WNT6, SP110, RHBDD3, MRM1, GP9, PAX7, RGS12, KCNJ4, GRIK4, CBX8, QPCTL, DCTPP1, DYRK1B, ANTKMT, HADHA, SMPD2, KRT36, MLN, RPE65, RPS6KA1,
MAPK8IP1, BLVRA, SMS, PRKAG1, GPR15, EDC3, VCX2, DOT1L, FN3K, PCDH1, GZMM, AKT1, ARFRP1, OPRD1, LBX1, TPSD1, ZNF428, PRKCG, KCNK13, TRAIP, FDXR, SCNN1D, JPH2, INSL6, LINC01587,
ALOX12B, SLC6A14, PMVK, IFI35, ZNF785, PTMS, PCDH8, LBR, DTYMK, FAM215A, ZNF613, WIF1, TP53TG1, KDM4B, ACOT9, SECTM1, ZNF593, NFE2, GABRA2, SOX14, HYAL2, BCAS3, RGS20, GNB2, UNC119,
TNFAIP2, NSMF, PACSIN3, TMEM160, RLN2, ENDOU, DNAH17, EFNA4, ATG3, COQ8B, MCMBP, CARHSP1, CLTB, PNLIPRP2, SRCAP, ORMDL2, STOML1, CRYBB2P1, RAB9BP1, NCAPH2, MMP17, MED31, SLC4A8, CBARP, GBX1,
SLC49A3, ABO, ITGAE, PODXL2, ZNF358, GIPR, ALLC, NTN3, ZBTB32, NAAA, MXD4, AVPR2, LGALS3, MGMT, NPM3, H1-3, CRYGC, CDH10, FOXD3, WNT11, MYLK3, GNLY, REXO5, GSDMD, GUK1,
H2AC14, FXYD7, HIGD1A, TLX3, SKIC8, H4C7, PLEKHA4, INHBB, NXT1, WT1-AS, CCIN, THEM6, GEMIN6, NIT2, ADAMTSL2, LAGE3, OR10H2, PHKG1, PILRA, HKDC1, KCNQ2, H1-1, CNDP2, EFNA2, PDZD7,
L1CAM, GSTT2, GALK1, DDA1, LHX2, TMEM40, ACOT8, PRRG2, PMS2P5, CCDC40, OXLD1, NECTIN1, GPR39, NFU1, RS1, MOB3B, LTB4R, SLC68A1, TRMU, ACSM1, RFX1, ALPI, AGER, TNFRSF4, HTR3A,
HOXD12, RAB5IF, NT5M, HCFC1R1, DMAC2L, GHSR, P3H4, CCNJL, NBR2, PPCDC, GIPC1, FBXO24, CD7, RTCB, EBNA1BP2, MCAT, NDUFA6, SPR

Decreased expression (198):
SATB1 BBS1 PCF11 FCHSD2 TSC1 RPS11 SLC43A1 CDK14 SMC3 ZCCHC14 PHLPP1 IRAG2 TUT4 PHF3 DIP2C PPFIA1 TPCN1 ABCA1 AKAP9 PPP2CB NCSTN ARMCX1 BLTP1 NISCH PABPC1
PHF8 COL6A1 ZNF274 MBD4 SENP6 WDR59 CAPN7 TLN2 GSE1 WDR37 HERC1 WDFY3 WDR19 POU2AF1 WRN WIPF2 MILR1 MAP1A TOX3 ATF7IP MAN1A1 GTF2E2 MMP9 SF3B2 VPS52
ZBTB40 SYNE1 TASOR2 KLHL3 PLPP3 DERL1 KAT7 PPFIBP2 CYTIP DCTN6 UBR2 TBC1D5 GPBP1L1 FEM1B GPATCH8 CA2 NID2 SLIT2 CHST4 AMT NUCLEOLIN VAMP1 USP47 JUP INSR
TNKS SRPRB GOLGA8A DALRD3 HIPK1 SREK1 CD74 SF3B1 LASP1 RSRC2 PLAA DYRK1A ILF3 SCUBE3 EP400 ALDH6A1 TTC3 RGS13 GLG1 INTS3 RBM14 NFASC APOA2 CRKL TG
GOLGA4 SEC16A ZNF331 ARHGEF6 RAF1 MCF2L USP24 ARSB KIDINS220 DEPTOR NFKB1 PABPC4 ERCC5 VPS13B KMT5B BST1 NR3C2 NCOA3 POFUT2 RBM26 ERLIN2 MAN1C1 WAC BTN2A1 SDR39U1
HADHB CLASP1 MAPK6 PIK3CG PPWD1 RAP1A RBPJ UXT FNDC3B RIN2 HMBOX1 MMP8 TNFAIP8 TIMP3 PRP4K PAXBP1 DAAM2 PZP MTCH1 RPL34 OR52A1 MCM2 ZEB2 SON RBM4B
TRIM24 ANKRD12 LINC01963 RRN3 RPS6KB1 DHX29 SRRM1 RPL27A TP53BP2 ATAD2B SPP1 EPHA2 DNAJC13 PHC1 ZNF175 ARHGAP24 IST1 NXF1 CPEB1 CPSF4 MAN2A1 VEGFC CEP350 TERF2 ARGLU1
MED17 NNT RPS20 RNGTT EGLN1 PRRC2B LUM NUMA1 CLCN6 SALL1 TYW1 UPF3A KIF4A ANKRD17 PROZ SLAMF8 SCARF1 DGKI RSBN1 CCL17 CNNM2 CDK12 PPP2R5E
